Organism: Homo sapiens
Source: Harmonizome dataset CM4AI KOLF21J CRISPRi Gene Perturbation Atlas
Set type: gene perturbation
Association: gene-gene perturbation associations by differential expression of gene A following perturbation of gene B
Measurement: gene expression by RNA-seq

Increased expression (238):
SEMG1, SPNS2, XKR3, SEL1L2, BHLHE41, BCAS1, STAC3, F7, SLC24A4, SLC16A11, CES3, ANGPT4, TCP11L2, EQTN, SULT1A3, PAX5, NACA2, DUSP15, HPCA, ISCU, TSPAN16, TNFSF9, CYGB, SPMIP8, ZBBX,
GSDMA, ADH6, HLA-G, BCO2, MYL4, TM4SF20, PCDHGB3, GDNF, FOLR3, THEMIS, EPHB3, AIFM3, UCP3, NR4A3, SKOR2, XCL2, GABRA1, HMX1, PDZD9, CDKN1A, NPIPA3, RPL3L, PCDH9, BMP3, LGALS2,
TRPV6, BRINP3, UNC45B, ZNF230, KCNRG, SLC23A1, GADL1, MFAP4, CCL3L3, OSGIN1, SSTR1, AGA-DT, TMPRSS4, TFF3, PIRT, TMEM40, MAP6D1, SPEGNB, TBX10, PRDM7, LTB, PLN, LTB4R2, C17orf113, LOC122526780,
CFAP97D2, H3C14, CFAP100, SPATA46, CBLIF, GOLGA6L7, OTOF, PABPC1L2B, STARD6, SAMD11, SLC46A2, BSND, OR4F17, SPATA31G1, TEX13B, TTC21A, PON1, PCDHB1, HES4, ADCK5, ZACN, C3, SCRT2, MSX2, SP140,
OLAH, WDR38, PCDHA2, ACTL10, UPK3A, HES3, RSPH10B2, SERINC4, RANBP3L, PCDHGA4, COL17A1, KISS1, CYP26B1, GRIN3B, EGR2, CDRT15L2, LAMB4, CALHM3, ADAM2, KLHL6, BTNL2, CYP2C18, HSPA1L, DCLK3, LCN2,
TIGD3, RNASE11, SCT, CFAP44, FSHR, LRRC15, LMX1B, SLC36A2, CCDC170, GALNTL5, LY6G6C, FOXS1, HLA-DQB1, DLGAP2, UPK1A, CCNA1, GPR150, LDLRAD2, ITGA11, MESP1, RAB36, PRSS37, DAW1, AKR7A3, LYPD5,
RBBP8NL, LY6G6D, CHST5, OR13A1, WDFY4, ANKRD33, ABCA12, AMER3, FADS6, PIK3C2G, GH1, TRPM5, DMRTC1, MAGEA12, AGBL4, ANXA1, NKPD1, APOA5, GPRASP1, METTL21C, BTBD19, GBA3, C10orf120, APOB, GAL3ST2,
SPTBN5, KCNK9, A3GALT2, CEBPA, ZMYND10, ACHE, ZNF33A, HID1, SERTAD1, HELLS, SLC46A1, KIAA0586, GREB1, TMEM126B, ZNF724, SYNE4, AMT, KLHL35, ABLIM2, PAOX, GNG12, GGT7, CYP2C8, SLC2A11, SNX3,
TXNDC12, DAZAP1, PEX5, HDAC2, VEZF1, PCDH7, SRSF12, NSD3, TSPAN4, RRBP1, ZMYND8, GRB7, OBI1, PLEC, NFS1, NXF1, ACVR1B, ESRP1, FGF19, TRAPPC13, U2AF2, NOL11, OCA2, RIPK1, CSTF3,
USP34, STAG1, CANX, FMO3, XNDC1N, MEX3B, AAMP, RIC3, DSTYK, RBM39, SDCBP2, KCNQ1, EXD3

Decreased expression (97):
FCHSD1 ST6GALNAC4 SGCZ MED26 CUBN H2AC8 SMIM15 RCAN2 HSBP1 DSCAM SLC15A3 ZFTRAF1 SMCO2 FAM107A BST1 VWC2L BMP8B RNF39 DEGS2 SOX15 MGARP TTPA CAPN11 SMC1B SCIMP
BRICD5 STX19 SPDYE2B RGPD5 CD53 PCDHGA8 RAMACL LOC124902694 CPNE5 SFRP5 SLC31A2 ACSBG2 C1orf105 MOGAT3 KLF5 CATSPERQ GABRE HS3ST1 ARL11 EDN1 PABPC4L ANKRD65 PALM2AKAP2 CALB2 TFR2
FBXO6 PLEKHB1 GARIN5A GTF3C3 COG1 SFSWAP SPATA2L C16orf54 ENDOD1 GBF1 COPB2 SORCS3 CPAMD8 TNFAIP6 AMFR DNAAF4 SPARC TMEM240 SLC61A1 TTC39C SAFB2 TYW1 EPHX1 SYT13 KIAA0319
CORO2B SRCAP RBP5 PLA2G3 STAC2 LCA5L CNOT6L ZNF691 SHPRH RHNO1 SLC35A1 TRPM7 ZDHHC9 LATS1 ZHX1 LENG9 JPH2 HEYL FGD1 COX6C TAGLN2 TGFBR2

Set: PCDHAC2
protocadherin alpha subfamily C, 2. This gene is a member of the protocadherin alpha gene cluster, one of three related gene clusters tandemly linked on chromosome five that demonstrate an unusual genomic organization similar to that of B-cell and T-cell receptor gene clusters. The alpha gene cluster is composed of 15 cadherin superfamily genes related to the mouse CNR genes and consists of 13 highly similar and 2 more distantly related coding sequences. The tandem array of 15 N-terminal exons, or variable exons, are followed by downstream C-terminal exons, or constant exons, which are shared by all genes in the cluster. The large, uninterrupted N-terminal exons each encode six cadherin ectodomains while the C-terminal exons encode the cytoplasmic domain. These neural cadherin-like cell adhesion proteins are integral plasma membrane proteins that most likely play a critical role in the establishment and function of specific cell-cell connections in the brain. Alternative splicing has been observed and additional variants have been suggested but their full-length nature has yet to be determined. [provided by RefSeq, Jul 2008] (NCBI Entrez Gene Database, 56134)
